BD-61-OO16_1uM
Homo sapiens, Harmonizome dataset NIBR DRUG-seq U2OS MoA Box Gene Expression Profiles

Dose=1uM, 2-[[5-chloro-2-[2-methoxy-4-(4-methylpiperazin-1-yl)anilino]pyrimidin-4-yl]amino]-N-propan-2-ylbenzenesulfonamide, Focal Adhesion Kinase (FAK) Inhibitors targeting PTK2 (Novartis, 10460099)

Link: https://pubchem.ncbi.nlm.nih.gov/compound/10460099
Set type: drug perturbation
Association: gene-drug perturbation associations by differential expression of gene following drug perturbation
Measurement: gene expression by RNA-seq

Increased expression (461):
MT2A, VIM, MT1E, RPL19, NNMT, IL18, RPL13A, CCN2, RSL24D1, RPL4, TAGLN, NPC2, RPL15, RPL12, RPL11, RPS11, RACK1, RPL10A, RPL3, RPL23, RPS4X, RPS9, RPL30, RPL27A, EEF1D,
RPL37, GLRX, RPL14, RPLP1, IMPDH2, HRNR, ZNF581, RPL32, RPL26, ESM1, RPLP2, SQSTM1, RPL5, GIMAP5, RPS28, MAGED2, RPS3, RPL7A, NOP53, KRT17, SSR3, RPS13, SERPINE1, RPL27, PMEPA1,
RBMS2, FRMD6, RPS10, WDR45, NBEAL1, PPP1R18, IGFBP7, RPL9, RPL7, ACTG1, EEF1A1, RPL35, MYCT1, RPS8, GRN, CD44, AMIGO2, ITM2C, RPS18, TPT1, RPS19, RPS24, FHL2, C19orf33, RPS16,
CITED2, SLC25A37, RPL34, UBALD2, CCL4, CATSPER1, RPL6, RPS6, BBC3, EIF3L, RPL31, UBXN1, EIF3K, KISS1, PFDN5, YBX3, ITGB5, LRRC8A, RPL36AL, BEX2, RPL18, CCL4L2, CTSB, UBA52, TP53I3,
POLR1D, MYL12A, PCID2, SLC25A3, RPS7, RPL29, ATP5MC2, EVA1A, BCL2L1, AIG1, KRT18, RPS27A, RPL38, MIMS2, RPL36, RPS3A, DUSP12, EIF3H, ITGA3, RPS25, COL4A2, PHC2, TXNRD2, LRP10, TMSB10,
EDN1, PPP3CA, SFTPA2, GAS6, TIMP1, ZYX, MT1H, FAU, HDAC5, RPS23, TGFB1I1, SPSB3, RPS21, RPS5, ABTB1, PABPC1, RGL2, RPL18A, GDF15, GOLT1A, RPS17, SPNS1, DNMBP, SH2D5, RPS12,
SERF2, SMAGP, WIPI2, RGS10, MRPL13, SHC1, EIF3F, RPL22, PPP1R15A, SLC25A6, CD59, MAFF, SAT2, CCL3L1, VGF, ETHE1, RPL8, RASGRF1, ACTN1, MYC, YPEL3, SMIM29, FN1, C12orf57, CDPF1,
ZNF90, MAP3K7CL, PRDX5, RPL17-C18orf32, TXNIP, GPR176, RPL35A, ETV4, EIF3D, LRRC41, COMTD1, PCBP2, TMEM256, SYTL3, RPL23A, HEXA, IGF1R, GABARAPL1, IER3, ARHGEF28, RFTN1, PCLO, NDRG1, OCIAD2, TNFRSF14,
RPS15, RPS20, NPDC1, DDOST, SYF2, PLEC, DYSF, PLK3, RPS29, OPTN, EMP1, TOMM20, NME2, TRAPPC6A, VMP1, AEN, SAMD4A, LETMD1, PXDN, ALOX5, BTN3A3, CMTM3, CST3, PPP1R13L, RPS27,
CAMK2N1, VAT1, LAMA1, NME1-NME2, IFNGR2, HLA-B, MMP10, MYH9, RPL36A-HNRNPH2, MPG, TMEM217, TMEM45A, ABHD14A-ACY1, DELE1, APEX1, CCDC50, RPP25L, PMPCB, TIMP2, ARL14, RPLP0, MAOA, KLF6, NACA, CD63,
TPM2, PGLS, IFFO1, BLOC1S1, ALG3, RHOF, PPP1R35, MFGE8, CSKMT, ERGIC3, LYPLA2, SLC25A5, S100A6, CHURC1-FNTB, RAC2, EXT1, NOB1, HAGH, FAT3, NPM1, MAF1, TPST1, NATD1, ZMAT3, IER2,
ATRAID, IL11, CCL3, DYNC1H1, MXI1, GRHL3, AHNAK2, ZFP36L1, TGM2, NEDD9, RHOC, LTBP3, GPX4, PIK3IP1, NEDD4L, RRAS, RPS15A, NAT9, RPL28, CCL20, TMEM101, PPFIBP1, SLC41A3, PTTG1IP, MICAL2,
CASP4, ASGR1, RPS14, RPSA, DMKN, MIF4GD, NHSL2, PODXL, SUGCT, GOLGB1, MAFK, DPH5, PLAU, ILK, ACTR1B, PLCD3, EIF4B, PDLIM7, FGF1, ESRRA, IGBP1, FBXO32, WASHC2A, EEF1B2, GRINA,
VPS28, CLNS1A, COX7A2L, FRMD5, NLRP3, POLD4, COQ8A, COMMD6, ROBO4, FOXD1, CRTAP, SCG5, LAMB1, MTMR14, RPS2, DLGAP4, IL32, CALCOCO1, ADGRE5, PQBP1, RPL41, MACF1, LRRC75A, MRC2, HBP1,
CHMP1B, C6orf15, ACBD4, TSPAN5, CTSF, COX4I1, YIPF3, BTG1, CORO1C, EPHA2, MRPL10, CORO2B, ZDHHC24, TRIM35, C11orf68, SPTBN1, PDPR, RXRB, MAST4, NOA1, MT1X, TM4SF1, RMND1, PGM5, TMEM258,
EIF1, CSNK1E, WASF2, FLNA, VSTM1, TNFRSF12A, CAMK2D, KCNH8, CLIP3, TMBIM1, CSTB, CDKN1C, SH3PXD2A, LTA4H, COPA, PLXNB2, CAV1, TRIP6, HMGA1, CTSD, CLIC1, ZFYVE1, COL13A1, CTDSP2, OLA1,
FST, EIF3M, TOMM7, CREB5, RPS26, REPS2, BRIP1, PGPEP1, SYPL1, CYS1, SELENOH, PSG4, TP53, NCOR2, NSMCE2, NBR1, SPRED2, P2RX4, EGFR, RPL39, NEURL2, POLR3D, TRAF1, TOM1, SUPT4H1,
RC3H1, ZNF655, LDHB, PCNX4, MXD4, C1orf216, AHCY, ZNF33B, GPC4, DALRD3, CBX7, CCDC142, MTURN, BEX4, SEC14L1, FRY, SLC39A13, PDLIM5, PCSK1N, FGF5, MPST, ZNF853, FAM110A, UBXN6, ALKBH7,
NLE1, ARLN, CDK5RAP3, TNFRSF10B, FOSL1, MRNIP, HNRNPA1, MCL1, RFNG, SLC25A45, DHX40

Decreased expression (916):
CENPM, RRM2, DHRS2, SCD, DTYMK, EDN2, JPT1, DDIT4, TPI1, CENPX, PHGDH, SDF2L1, BIRC5, GINS2, CHAC1, MTHFD2, CCNE1, EIF4EBP1, HSPA1A, TFDP1, PDLIM1, PRDX1, MCM3, MYBL2, TK1,
SIVA1, COTL1, MTCH1, CRABP2, AP1M2, LOC112694756, TMSB4X, POLR3K, TUBG1, PGP, TEDC2, MELK, POP7, ATP5MC1, TUBB4B, FEN1, E2F1, TMEM106C, SLC25A10, HNRNPAB, CXCL14, DCTPP1, DHCR7, CDC45, RANBP1,
TUBB, CDC6, PDZD2, SNRNP25, DNAJA1, CCDC167, CCT7, SH3D19, THY1, CSE1L, TMEM37, ORC6, NDUFAF8, GLS2, ZWINT, GSTM4, RRP36, UPP1, USP39, MEA1, MCM6, PDXK, DEF8, ERG28, ECHS1,
RFC2, PARP2, FANCA, MCM7, MRM2, OAZ1, SNRPC, REXO2, CYB5A, SERPINH1, PSMD8, FADS2, CYCS, DNAJC9, SUMO2, TOMM5, TUBA1B, MAGED1, LRR1, NCAPH2, HSPA5, CRELD2, NAA38, HSPB1, GPT2,
UQCR10, POLA2, MCM5, PGK1, NUDT15, DYNLL2, ASF1B, LAGE3, CKB, MRPS7, SNRPB, PFDN1, SLC1A4, DTL, TXNL4A, POLR2J, PLOD1, TCF19, LSM4, STMN1, CDK4, EDARADD, CALR, PSAT1, UQCC2,
ITGAE, FASN, CDCA5, UQCC3, HNRNPD, LSM7, ZCCHC17, PLCXD1, BOLA3, DAG1, PSMC3, TSEN15, SUV39H1, DNAJB1, AKR1B1, CHAF1A, TFRC, KCNJ3, TENT5B, HIRIP3, MTFP1, UBE2C, PKMYT1, NTHL1, RBM8A,
AP2S1, S100A4, DNMT1, MTHFD1, TEDC1, MANF, POLR2F, TRA2B, MRPL30, AKR7A2, MCM4, SKA1, KRT75, NUDT16L1, DBI, NPPB, TMSB15B, GPC1, TUBA3C, YWHAQ, ARL4D, LDHA, SLC25A1, HDGF, SREBF1,
ELAVL1, SDC1, FKBP9, MAB21L4, HACD3, SEC13, MAP7D1, PTMA, CKLF, TIMM8B, TRIP13, SLC3A2, MICOS10, LAPTM4B, PPIF, PACSIN2, GINS4, BEX3, CDCA3, GPATCH4, KRT10, CCND3, MRGBP, ICMT, CNOT9,
YBX1, MRPS34, POLD2, SAC3D1, NXN, XRCC6, FDFT1, LSM10, DNAJC8, LRRC59, NDUFS6, HRCT1, C1orf122, CALM1, TACC3, TMEM9, CENPV, NUP62, SRSF2, IDH1, CMSS1, SLBP, TRIM16, SPATA33, SLC25A21,
SNRPG, POLD1, POLR2L, DHCR24, SPAG5, PSMD2, HAUS8, PPIL1, TYMS, MICA, PUF60, CD70, RAD54L, MYDGF, CDKN3, ATOX1, PRELID1, DHFR, HSD17B10, MUSK, TMEM109, HMGCS1, AHSA1, RHNO1, NME1,
TMEM97, MTLN, TECR, BUD31, CEBPG, WDR62, ROMO1, EIF6, HMX2, MYL6, SHCBP1, TEF, MAGEA1, KDM1A, DENR, ERH, P4HA2, CD320, FANCD2, FAH, PSMC3IP, TIMCC, CKS1B, COX7A2, C1QTNF2,
GAMT, MRPS11, SRSF9, TIMM50, PPP2R2A, RNPS1, CDKN2C, SRSF7, RBM14-RBM4, HAPLN1, TUBB2B, RECQL4, DDIAS, SRMS, ADRM1, PRDX2, PSMC5, SPC24, PRPF19, AP2M1, HSP90AA1, SHMT2, TOMM40, LAMTOR4, FKBP4,
PSMG3, TACO1, THOP1, CDK2AP2, ACOT7, ZCCHC3, TMEM160, POLR2E, COMMD4, SOAT2, COPS8, PSMB5, CMC2, LMNB2, CDK1, PCMT1, NUDC, SLC1A5, CENPW, RBL1, DYNLL1, PFN2, IER3IP1, XPO1, UQCRQ,
B4GALNT1, PSRC1, TBCB, ALDH3A2, LMBR1, POLR1A, TIMP3, MAGEA3, UBL4A, CYB5B, NT5DC2, KIFC1, PGAM4, DNAJC5, RAB5IF, ATP5MF, VDAC3, TRMU, BRI3BP, PSPH, ATP6V0B, NTMT1, DDX56, NEDD8, CBR1,
SMG9, ZMYND19, RHBDD2, CKLF-CMTM1, DCXR, CBX2, ANAPC7, PPME1, LMAN2L, SMIM12, TIMM17A, TIMM23, CDK5RAP1, AURKB, DPP3, MRPL20, DNAAF3, CRYAB, WDR76, RPN1, TOR3A, KIF4A, XRCC3, CENPN, NDUFB2,
RASSF4, KIF23, ANAPC5, HSPE1, FKBP1B, INSIG1, MVK, RARRES2, NDUFA6, JTB, LRRC20, NDUFA9, POLR2I, RAD51C, MIS18A, AKIRIN1, NHP2, PSMB6, ROGDI, NES, GMNN, GINS1, SSRP1, RAB7B, TMEM14A,
NDUFS7, CBX1, POC1A, CENPO, NOL12, SLC25A15, BIN1, HMBS, SAMHD1, EPB41L4B, PTPMT1, HNRNPC, RRP7A, GTF2A2, SLC7A11, ARHGEF39, MRPL40, TBCD, PCNA, TUSC2, CHCHD1, ATG101, PSMD3, CNPY4, MPRIP,
WNT11, SF3B5, POLR1B, PNKD, APEX2, UBAC1, KPNA2, NME4, SRFBP1, AK1, ANAPC15, DHRS13, BCAT1, EIF5AL1, QPRT, MED27, MGME1, UNC45A, UBE2V2, SAE1, PPP4C, ISG15, ANXA6, TMED9, NEK6,
TMPO, HYOU1, COA3, YWHAH, PRDX3, RBM10, SLC39A14, CISD2, EXO5, NDUFS8, MXD3, ABHD12, FAM107B, RHBDL3, HSPBP1, KLK6, ANP32E, UGP2, FSCN1, GLIPR2, CCL26, EMC8, ESCO2, UCP2, PGRMC1,
PHLDA2, KRT80, POMGNT2, MRPL37, MRPL41, MPC2, HR, TICRR, PXMP2, UQCRC1, UBE2K, TXNDC5, PAFAH1B3, GRWD1, CENPU, SNRNP40, HNRNPA2B1, PDIA4, IFT22, PIKFYVE, POMP, SMG1, PTGES3, PFN1, GTF3C5,
TMEM11, EPHB3, STOML2, MCUR1, RAB8A, STMP1, EIF5, CDC25A, COX16, MRPL14, HIGD1A, SV2A, S100A9, DPH3, JDP2, PSMA4, ILF2, PDIA3, CLIC3, RITA1, UBE2T, EIF4E2, ADIPOR2, PYCR1, AURKA,
CHAMP1, RNASE7, TMEM255B, LBHD1, ENO1, SEPHS1, MRPL17, ACKR3, JMJD6, ECI2, USP5, NQO1, SNRNP70, CA12, COPS6, SSNA1, PLCE1, RFC5, PRPF4, NAGK, RANGAP1, DGCR6L, SLC7A5, AAMP, SKA2,
EIF4A3, PHF19, NXT1, TIMM29, TAF15, MLEC, HMGB2, CCT6A, SMCO4, MPHOSPH6, NAA40, UHRF1, GNPDA1, NDUFS3, NPPC, ILKAP, GMPPB, LCTL, CYB561, ZW10, ATP6V0C, PRPF31, PSMA7, METRN, ERI3,
PTOV1, CDC123, RABIF, EIF2S1, CTSV, NOP56, ATAD2, UBE2F, TIMM44, UBE2J2, GGT1, KIF22, CUEDC1, TCF15, PKNOX1, ID1, EFTUD2, SAMD11, CCT5, TPM1, PPIH, FXYD6-FXYD2, CHCHD2, PEF1, RPP30,
MRPL12, MRPL57, GHITM, SCAF1, GNG4, COA1, RAD51, ELOVL6, C19orf25, POLD3, RNF216, SNRPN, PSME3, DPF1, WDR5, AAGAB, TTL, ENDOD1, ILRUN, DSN1, PMF1-BGLAP, MID1IP1, SLC19A1, HAX1, COA4,
ARF3, HSD17B7, ASRGL1, UBE2L6, TARBP2, SOCS3, C4orf46, PSMB9, SEPTIN11, PCYT2, NUP85, EDRF1, MGST1, DUS2, NCS1, NUP93, DDX1, IMPA2, KIF20B, SFXN5, RPS6KA1, RNF187, GET4, YKT6, TXN2,
DEPDC1, SFXN1, KRT81, GLRX5, MVD, MPZL1, ARL3, TPST2, RRM1, CALB2, TTF2, APLP1, ZDHHC18, E2F2, TAF6, STIL, LAMTOR5, DHX30, PSMG1, CAMK2G, B4GALT1, HES6, CKAP4, MRPS2, CNDP2,
C11orf24, VPS29, DCPS, PIGH, WDR4, PGAM5, PDIA6, CAMK1, CDC7, FTSJ3, CENPA, ETF1, MKI67, PDLIM3, ARMC6, GPS1, SDHA, PSMD1, PAICS, MED16, GPR162, FGF21, ZNF749, NDUFB10, PSMC4,
EIF2B1, ZNF511, BLM, SGCB, IDI1, GNB1L, MYO19, MRPL49, CCNE2, FES, MED10, NDUFB8, GPNMB, CLSPN, P3H4, DENND1A, KEAP1, ITGB1BP1, SAFB, SOCS1, ANAPC11, PTS, SLC39A3, COX8A, GUK1,
TIMELESS, GLO1, MRPS25, ZNF467, LAYN, CCDC137, LPCAT3, MAGOHB, TUBGCP4, MPP2, HJURP, DIXDC1, CNN1, NCAPD3, RTF2, HMOX2, NDUFA8, INPP5J, PACSIN3, TTLL12, TMEM255A, IMPDH1, UNG, NAXE, ZCCHC24,
CDCA8, ATP5PF, SRSF3, SMPDL3B, ELP6, MBOAT7, POP5, TIMM10, KIAA0586, SDHB, MRPL42, RBX1, EZH2, SMARCB1, AGFG2, KIF2C, FZD2, GPX8, LUC7L, NFIA, PAPSS2, RUSC1, ASL, C1orf35, COMMD9,
DTD2, HEXIM1, KIF20A, MSRB1, MESD, SDC2, PPIE, FLOT1, CDA, COQ9, LRIG1, PLAC8, MRPS35, HNRNPA3, SYT3, ELOC, ATAD5, ANKRD52, MSMO1, RELT, HYAL2, RNASEH1, PDPN, SLC22A17, RPAP1,
NF2, BMP4, FBXO5, TLCD4, LYAR, PECR, NDUFB6, TRAIP, C1QTNF12, WDR18, PDAP1, DCUN1D5, RAB11FIP4, SHMT1, IMMP1L, PAXX, SEC61A1, MCM8, EMC1, TIMM13, SEMA3C, STIP1, SCAMP3, MTHFD2L, EZHIP,
IPO9, SDHAF3, MMACHC, FAM111A, DPYSL3, PPP2R1B, UBE2I, MRPS10, PCK2, TREX2, MAPRE1, SEC61B, EIF2S2, L1CAM, SLC2A8, PITPNA, HAPLN3, RUVBL1, COBL, ELP5, SLC1A3, TROAP, UBE2L3, RRP1B, AP1G1,
CHCHD6, SMARCA4, S100A10, HADH, FGF11, LINC02762, SS18L2, GALK1, POLK, RABEP1, STRA6, ADI1, RIMS4, DDX49, NDUFA13, COPS3, KPNB1, ASCC1, DAXX, ACSL3, USB1, NDUFA12, PROC, CIAPIN1, POLE,
PARK7, PRC1, DPY30, IMMT, OIP5, SH3BP5, SUPT16H, SLC35A4, KIF18B, NDUFB9, MCM10, ITPKA, PPP1CB, BRICD5, LDAH, HSBP1, PRKRA, PCLAF, TNIP2, FDPS, FANCG, SDHAF2, DNTTIP1, ERCC6L2, MARCKSL1,
BCL7B, FOXM1, PPID, VTA1, BCAT2, ZDHHC3, ATP5F1B, RAP2B, STARD3NL, AURKC, BID, EBNA1BP2, LSM1, TUBB2A, SNF8, RNASEH2A
